Gene set: CPC016 SKB 24H-devazepide-10.0
Species: Homo sapiens
Database: Enrichr library LINCS L1000 Chem Pert
Set type: genes differentially expressed after treatment with a drug or compound
Resource: https://clue.io/

Up-regulated or higher (41):
- AASS (aminoadipate-semialdehyde synthase)
- ANKRD12 (ankyrin repeat domain 12)
- ARFGEF2 (ARF guanine nucleotide exchange factor 2)
- ARHGAP25 (Rho GTPase activating protein 25)
- ARHGAP28 (Rho GTPase activating protein 28)
- ARL6IP1 (ARL6 interacting reticulophagy regulator 1)
- ASCL1 (achaete-scute family bHLH transcription factor 1)
- BBIP1 (BBSome interacting protein 1)
- BNC2 (basonuclin zinc finger protein 2)
- BRAP (BRCA1 associated protein)
- CA12 (carbonic anhydrase 12)
- CACNA1C (calcium voltage-gated channel subunit alpha1 C)
- CASKIN2 (CASK interacting protein 2)
- CD81 (CD81 molecule)
- CDCA4 (cell division cycle associated 4)
- CDH4 (cadherin 4)
- CGGBP1 (CGG triplet repeat binding protein 1)
- CGREF1 (cell growth regulator with EF-hand domain 1)
- CHD3 (chromodomain helicase DNA binding protein 3)
- CLN3 (CLN3 lysosomal/endosomal transmembrane protein, battenin)
- CLPP (caseinolytic mitochondrial matrix peptidase proteolytic subunit)
- COCH (cochlin)
- DSP (desmoplakin)
- EIF3B (eukaryotic translation initiation factor 3 subunit B)
- ELK4 (ETS transcription factor ELK4)
- EMX1 (empty spiracles homeobox 1)
- EP300 (EP300 lysine acetyltransferase)
- ERAP1 (endoplasmic reticulum aminopeptidase 1)
- FSTL3 (follistatin like 3)
- GFAP (glial fibrillary acidic protein)
- IFNA2 (interferon alpha 2)
- IL15 (interleukin 15)
- KATNA1 (katanin catalytic subunit A1)
- MELK (maternal embryonic leucine zipper kinase)
- NTRK2 (neurotrophic receptor tyrosine kinase 2)
- PIP4K2B (phosphatidylinositol-5-phosphate 4-kinase type 2 beta)
- SH3BP5 (SH3 domain binding protein 5)
- SOCS2 (suppressor of cytokine signaling 2)
- TMEM230 (transmembrane protein 230)
- XPNPEP2 (X-prolyl aminopeptidase 2)
- ZSCAN12 (zinc finger and SCAN domain containing 12)

Down-regulated or lower (86):
WSB1, RPL18, POLR2J, ZC2HC1C, SERPINB13, ATP8B4, FOLH1, LSR, SOD2, SLC27A3, POLR3F, PCLAF, ST8SIA3, SOX11, ATP5MJ, KCNMA1, HPCA, NPEPL1, PLXNB1, REEP4, ERC2, RFX1, SNCA, SPINK2, CHRNA4,
ARL1, CRYBB1, API5, SNAPC3, RREB1, MPZL1, SRC, SLC38A7, IDUA, SIKE1, PPP1R14B, SPPL2B, PLS3, AMD1, SLC38A6, SRGN, NQO2, PTPN21, MYL9, ADI1, SLC17A2, PKLR, RPA1, KYAT3, CTBP2,
ADSL, SSTR3, PLSCR2, CSGALNACT2, IPO7, RNASEH2A, SLC22A1, SLC29A1, APOA1, LAGE3, SPN, CDC16, TIMM17B, CXCR4, PLVAP, GM2A, SLC30A10, DNAH9, C2CD2, GRK3, TOP2A, RFPL2, BAD, SLC3A2, SRPK3,
PLXNA1, SQLE, PLP1, CDKN2D, SERPINB3, NRTN, PRX, TCF12, COA1, RIMS2, PODXL
